# Lxrα-Ser196 Phosphorylation Chow Diet GSE96650 1

Organism: Mus musculus
Source: Enrichr library RNAseq Automatic GEO Signatures Mouse
Set type: genes differentially expressed between conditions of a GEO RNA-seq study

Up-regulated or higher (250):
Eps8l2, Tbc1d30, Ifi44, Prf1, Serpina7, Rgl1, Gm43302, Erg28, Rnase4, Nhsl3, Echdc1, St3gal3, Tenm3, Arhgap18, Ccr3, Ang, Samhd1, Tbc1d32, Ehbp1, Acat2, Nr3c2, Gm15459, Tnfrsf14, Paqr7, Stard4,
Fdft1, Gbp10, Igtp, Serpinb1a, BC023105, Gm8750, Trp53bp1, H2-Ab1, Gbp6, Zbp1, Amotl2, Fam47e, Nampt, Sh3bgrl2, Mvk, Cyp2c37, Bcar3, Psmb9, Lrat, Cyp2a22, Lars2, Prkag2, Pcsk9, Vldlr, Ddah1,
Slc2a1, Stat1, AI464131, Ptk2b, Hpgd, Gm8141, Sox6, Gbp7, Gpr146, Cyp2b13, Rnf19b, Bcr, Dnase1l3, Gm10600, Daam1, Gm13301, Ttll5, Phldb2, RP23-402O17.1, Lss, Clec4g, Ldlr, Btnl9, Myo18a, Mvd,
Apol9a, Iigp1, Fam53b, Sirpa, Fam114a1, Ift140, Hmgcr, Gm9436, Rtp4, Slc17a8, Tmt1b, Samd9l, Cd74, Ttc39b, Itgal, Zfp433, Comt, Idi1, Fat4, Myh14, Srbd1, Gm5859, Cds2, Emilin1, Cd274,
Stap1, Slc10a5, Eci1, Hmgcs1, Dhcr7, Gm12896, Gatm, Fnip2, Zfhx3, Ca5a, Slc36a1, Stbd1, Gabarapl1, Smarca2, Plin3, St6gal1, Il1rn, Ttc7, Tmem184b, Setbp1, Syne3, Bhlhe40, Itpkb, Lamb3, Rhbg,
Aqp4, Erlin1, Asb2, Ralgps2, Trim12c, Eid1, Adamdec1, Fbxo21, Mpp1, Gm5575, Sh3d19, Ccnd1, Msmo1, Gatb, Slc16a7, Chrna2, Kansl1l, H2-Aa, Klhdc7a, Gm4952, Sbk1, Timcc, Mmab, Tgtp1, Osbpl5,
Apol9b, Fchsd2, Atp6v0d2, Taok3, Insig1, Gm15982, Pacsin2, Chdh, Srebf2, Krt23, Dhcr24, Cyp51, Plscr1, Sik1, Idi1-ps1, Tap1, Camk2n1, Tubb5, Tmem184a, Sipa1l2, Zc3hav1, Lman2l, Tns3, Slc16a11, GM15662,
Mtrnr2l7, Crybg2, Acsl3, Gbp3, Gm9726, Plxnc1, Pdxk, Myh11, Ifit2, Tgm1, Sult2a3, Usp18, Pparg, Fdps, Pank3, Thrb, Pkp1, Syne2, Ift46, Nfib, Pdzrn3, Paox, Syt1, Tmem260, Utp14b,
Fabp1, Gm31520, Dnajb2, Ctdspl, Acsm5, Invs, Sqle, Cxcl9, Gbp2, Fcgr2b, Glul, Gm2427, Pard3, Pdf, Pitpnc1, Olig1, Anxa2, Fbl-ps2, Ube2l6, Mgme1, Isg15, Gulo, Tnfaip8l1, Sorbs1, Tnfsf10,
Pold1, Pilrb2, H2-Eb1, Coro1b, Inf2, Cldn2, Gm12895, Slc1a2, Ifih1, Vnn1, Mrpl50, Ulk2, Evc, Mcm2, Rnf26rt, Polg, Fas, Psmb10, Irgm2, Ngef, Dnaaf9, Mob3a, Trim34a, Lima1, Zfp773

Down-regulated or lower (250):
4833420G17Rik, Aars1, Abca14, Abtb3, Acsm2, Adam11, Aen, Aldh16a1, Ankrd16, Arg1, Arhgef15, Asl, Atg13, Atl2, Atp1b1, Atp5mc2, AW209491, Baiap2l1, Bmper, Btaf1, Bysl, C6, Ca14, Cacng7, Cadm4,
Camta2, Cbfa2t3, Cbr1, Ccdc86, Ccl25, Cd5l, Cdkn1a, Ces1b, Chrnb2, Ciapin1, Clpx, Col11a2, Col20a1, Crnkl1, Crtc2, Cry1, Cyp2b10, Cyp2j9, Cyp3a13, Cyp4f13, Ddx21, Ddx39b, Ddx49, Desi2, Dio1,
Dmxl2, Dnhd1, Dnttip2, Dot1l, Eda2r, Edrf1, Eif1ad, Eif3g, Eme2, Eml4, Endov, Entpd4, Epb41, Ephb2, Espnl, Exosc1, Exph5, F12, Fam107b, Fastk, Fbxl22, Fbxo36, Fdxr, Gak, Galnt2,
Gata4, Gatad2b, Gdpd3, Gfra1, Ginm1, Gldc, Glrx5, GM10025, Gm12693, Gm14654, Gm14681, Gm16439, Gm16867, Gm2011, Gm5424, Gm9493, Gnl2, Golga5, Gpatch4, Gpr135, Grhl1, Gria3, Grn, Gstt3, Gtse1,
Gusb, H2bc13, Hamp, Heatr1, Hdc, Hhex, Hspa8, Id2, Inhbb, Insc, Insig2, Kcnc3, Klf4, Kpna2, Ldb1, Lgmn, Lrrc28, Lsg1, Lyve1, Mak16, Map1lc3a, Mapk4, Mapk8ip3, Mark3, Mbd6,
Me3, Miga1, Mindy1, Mlx, Mocs1, Morn1, Mrap, Mroh6, Mrps18b, Mup20, Myo1e, Nadsyn1, Naip1, Ndor1, Ndrg3, Ndufab1, Nedd4l, Nipa2, Nnmt, Nnt, Nob1, Noc4l, Nol10, Nol9, Nop56,
Npnt, Nprl3, Nr1h3, Nrbp2, Nt5m, Nup62cl, Pcgf2, Peg3, Picalm, Pinx1, Pkib, Plin4, Plin5, Plod1, Pnn, Ppan, Ppef1, Ppfia1, Ppip5k1, Ppp2r5e, Prodh, Prox1, Prxl2b, Psmd8, Lars1,
Rab4a, Rbpms, Rdh13, Rin1, Rnf144a, Rnf149, RP23-220F20.2, Rpl27, Rpl37a, Rpl5, Rrp1, Rrp12, Rsph4a, Rtp3, Rundc3a, Safb, Sbsn, Scyl3, Sdc1, Serpina1e, Setd1a, Sfswap, Shb, Sik3, Slc13a5,
Slc25a12, Slc2a4rg-ps, Slc41a3, Slc6a9, Slco1a1, Smg5, Sntg1, Snx7, Spata24, Srrm1, Ssu72, Tank, Taok2, Tapbpl, Tatdn2, Tdg-ps, Tdg-ps2, Tdo2, Tecpr2, Tgfbr3l, Thbd, Tiam2, Timm23, Tkfc, Tmem25,
Tmem278, Tmem82, Tnfrsf12a, Tnk2, Trim11, Trmt61a, Ttll3, Tubb2a, Tut1, U2af1, Uck1, Ufd1, Unc45a, Utp14a, Wdr3, Wdr43, Wdr75, Zbtb45, Zcchc7, Zfp35, Zfp653, Zfp746, Zfr2, Zswim8, Zwint

Study: GSE96650
